BRD-K66555411_-666_HEPG2_6.0_h_10.0_um
Homo sapiens, Harmonizome dataset LINCS L1000 CMAP Signatures of Differentially Expressed Genes for Small Molecules

Set type: small molecule perturbation
Association: gene-small molecule associations by differential expression of gene following small molecule perturbation
Measurement: gene expression by L1000 assay

Increased expression (98):
- 1060P11.3
- ACTG2 (actin gamma 2, smooth muscle)
- ADH1B (alcohol dehydrogenase 1B (class I), beta polypeptide)
- ADIPOQ (adiponectin, C1Q and collagen domain containing)
- ADM (adrenomedullin)
- AKAP12 (A-kinase anchoring protein 12)
- ALOX5 (arachidonate 5-lipoxygenase)
- ANGPTL4 (angiopoietin like 4)
- AOC3 (amine oxidase copper containing 3)
- AP2M1 (adaptor related protein complex 2 subunit mu 1)
- APBB2 (amyloid beta precursor protein binding family B member 2)
- ARL4C (ARF like GTPase 4C)
- ARMCX2 (armadillo repeat containing X-linked 2)
- ATP2A3 (ATPase sarcoplasmic/endoplasmic reticulum Ca2+ transporting 3)
- BHLHE41 (basic helix-loop-helix family member e41)
- C1QB (complement C1q B chain)
- CA4 (carbonic anhydrase 4)
- CAMK2N1 (calcium/calmodulin dependent protein kinase II inhibitor 1)
- CAV1 (caveolin 1)
- CD163 (CD163 molecule)
- CEACAM7 (CEA cell adhesion molecule 7)
- CHI3L1 (chitinase 3 like 1)
- CHRDL1 (chordin like 1)
- CP (ceruloplasmin)
- CPB1 (carboxypeptidase B1)
- CPE (carboxypeptidase E)
- CRABP1 (cellular retinoic acid binding protein 1)
- CXCL11 (C-X-C motif chemokine ligand 11)
- CXCL14 (C-X-C motif chemokine ligand 14)
- CYP4B1 (cytochrome P450 family 4 subfamily B member 1)
- DBI (diazepam binding inhibitor, acyl-CoA binding protein)
- DCLK1 (doublecortin like kinase 1)
- DIPK1A (divergent protein kinase domain 1A)
- EDN1 (endothelin 1)
- EGLN3 (egl-9 family hypoxia inducible factor 3)
- EPAS1 (endothelial PAS domain protein 1)
- FABP4 (fatty acid binding protein 4)
- FCGBP (Fc gamma binding protein)
- FLT1 (fms related receptor tyrosine kinase 1)
- FSD1 (fibronectin type III and SPRY domain containing 1)
- G0S2 (G0/G1 switch 2)
- GNG11 (G protein subunit gamma 11)
- GRK5 (G protein-coupled receptor kinase 5)
- H2AC6 (H2A clustered histone 6)
- H2BC5 (H2B clustered histone 5)
- HLA-DPA1 (major histocompatibility complex, class II, DP alpha 1)
- HLA-DQA1 (major histocompatibility complex, class II, DQ alpha 1)
- HLA-DQB1 (major histocompatibility complex, class II, DQ beta 1)
- HSPA6 (heat shock protein family A (Hsp70) member 6)
- IDO1 (indoleamine 2,3-dioxygenase 1)
- IFNAR1 (interferon alpha and beta receptor subunit 1)
- IGHM (immunoglobulin heavy constant mu)
- IGL (immunoglobulin lambda locus)
- INA (internexin neuronal intermediate filament protein alpha)
- ITGA3 (integrin subunit alpha 3)
- KCNK3 (potassium two pore domain channel subfamily K member 3)
- KDR (kinase insert domain receptor)
- KRT14 (keratin 14)
- LMO3 (LIM domain only 3)
- LPL (lipoprotein lipase)
- LYPD3 (LY6/PLAUR domain containing 3)
- MCCC1 (methylcrotonyl-CoA carboxylase subunit 1)
- MMP10 (matrix metallopeptidase 10)
- MTCL1 (microtubule crosslinking factor 1)
- NEFH (neurofilament heavy chain)
- NT5E (5'-nucleotidase ecto)
- NTAN1 (N-terminal asparagine amidase)
- PAPSS2 (3'-phosphoadenosine 5'-phosphosulfate synthase 2)
- PCOLCE2 (procollagen C-endopeptidase enhancer 2)
- PFN2 (profilin 2)
- PLTP (phospholipid transfer protein)
- PPARG (peroxisome proliferator activated receptor gamma)
- PRKCI (protein kinase C iota)
- PRKX (protein kinase cAMP-dependent X-linked catalytic subunit)
- PSMD2 (proteasome 26S subunit ubiquitin receptor, non-ATPase 2)
- PTN (pleiotrophin)
- PVALB (parvalbumin)
- RBP4 (retinol binding protein 4)
- RND3 (Rho family GTPase 3)
- ROBO1 (roundabout guidance receptor 1)
- SATB1 (SATB homeobox 1)
- SEMA3C (semaphorin 3C)
- SERPINB5 (serpin family B member 5)
- SLC6A8 (solute carrier family 6 member 8)
- SNAI2 (snail family transcriptional repressor 2)
- SNX7 (sorting nexin 7)
- SPARCL1 (SPARC like 1)
- TAGLN3 (transgelin 3)
- TCF4 (transcription factor 4)
- TERF1 (telomeric repeat binding factor 1)
- TFPI2 (tissue factor pathway inhibitor 2)
- TMEM158 (transmembrane protein 158)
- TMSB15A (thymosin beta 15A)
- TRIM29 (tripartite motif containing 29)
- VEGFA (vascular endothelial growth factor A)
- VWF (von Willebrand factor)
- WARS1 (tryptophanyl-tRNA synthetase 1)
- XIST (X inactive specific transcript)

Decreased expression (51):
- ABAT (4-aminobutyrate aminotransferase)
- ABLIM1 (actin binding LIM protein 1)
- ALDOB (aldolase, fructose-bisphosphate B)
- AMFR (autocrine motility factor receptor)
- ARG1 (arginase 1)
- BDH2 (3-hydroxybutyrate dehydrogenase 2)
- CPS1 (carbamoyl-phosphate synthase 1)
- CRYL1 (crystallin lambda 1)
- CXCL8 (C-X-C motif chemokine ligand 8)
- CYP1B1 (cytochrome P450 family 1 subfamily B member 1)
- CYP4F3 (cytochrome P450 family 4 subfamily F member 3)
- DDX3Y (DEAD-box helicase 3 Y-linked)
- F3 (coagulation factor III, tissue factor)
- FGF13 (fibroblast growth factor 13)
- FYB1 (FYN binding protein 1)
- GASK1B (golgi associated kinase 1B)
- GSN (gelsolin)
- IKZF1 (IKAROS family zinc finger 1)
- INPP4B (inositol polyphosphate-4-phosphatase type II B)
- LRBA (LPS responsive beige-like anchor protein)
- LTF (lactotransferrin)
- MAMLD1 (mastermind like domain containing 1)
- ME2 (malic enzyme 2)
- MGP (matrix Gla protein)
- MGST2 (microsomal glutathione S-transferase 2)
- MYO6 (myosin VI)
- NAT1 (N-acetyltransferase 1)
- NCOA4 (nuclear receptor coactivator 4)
- NPC2 (NPC intracellular cholesterol transporter 2)
- NQO1 (NAD(P)H quinone dehydrogenase 1)
- NR2F2 (nuclear receptor subfamily 2 group F member 2)
- PCLAF (PCNA clamp associated factor)
- RAMP1 (receptor activity modifying protein 1)
- RPL31 (ribosomal protein L31)
- RPS11 (ribosomal protein S11)
- SELL (selectin L)
- SET (SET nuclear proto-oncogene)
- SLC25A37 (solute carrier family 25 member 37)
- SLC27A2 (solute carrier family 27 member 2)
- SORD (sorbitol dehydrogenase)
- SORL1 (sortilin related receptor 1)
- SRC (SRC proto-oncogene, non-receptor tyrosine kinase)
- TCN1 (transcobalamin 1)
- TFF1 (trefoil factor 1)
- TFF3 (trefoil factor 3)
- TLR4 (toll like receptor 4)
- TMBIM6 (transmembrane BAX inhibitor motif containing 6)
- TMED2 (transmembrane p24 trafficking protein 2)
- TPD52L1 (TPD52 like 1)
- UGCG (UDP-glucose ceramide glucosyltransferase)
- ZNF586 (zinc finger protein 586)
